Organism: Homo sapiens
Source: Harmonizome dataset Carcinogenome Chemical Perturbation Carcinogenicity Signatures
Set type: small molecule perturbation
Association: gene-small molecule perturbation associations by differential expression of gene following small molecule perturbation
Measurement: gene expression by L1000 assay

Increased expression (15):
UBQLN2, RPL39L, BACE2, ACAA1, LAGE3, NR3C1, PPARG, STAT3, HLA-DRA, SDHB, CHEK1, PPP1R13B, SSBP2, KDM5A, SUMO4

Decreased expression (14):
- DHRS7 (dehydrogenase/reductase 7)
- DERA (deoxyribose-phosphate aldolase)
- HAT1 (histone acetyltransferase 1)
- IARS2 (isoleucyl-tRNA synthetase 2, mitochondrial)
- PMM2 (phosphomannomutase 2)
- SLC5A6 (solute carrier family 5 member 6)
- S100A8 (S100 calcium binding protein A8)
- KRT14 (keratin 14)
- MSMO1 (methylsterol monooxygenase 1)
- GTPBP8 (GTP binding protein 8)
- HMGCR (3-hydroxy-3-methylglutaryl-CoA reductase)
- NGRN (neugrin, neurite outgrowth associated)
- HMGCS1 (3-hydroxy-3-methylglutaryl-CoA synthase 1)
- SQLE (squalene epoxidase)

Gene list: CRCGN016_MCF10A.TP53.M_24H:J13
furan 94.81 um perturbation at 24 h in MCF10A.TP53.M (Carcinogenome)
